Organism: Mus musculus
Source: Enrichr library Microbe Perturbations from GEO
Set type: genes differentially expressed after infection
Resource: http://www.ncbi.nlm.nih.gov/geo/

Up-regulated or higher (303):
Gm8709, Acads, Lats2, Stambp, Lamb1, 9430014F16Rik, Slco1c1, Lrig2, Hvcn1, Acacb, Nags, AU044856, Zfp607b, Qprt, Clxn, Cenpc1, Cdkn1c, C1qtnf12, Prelp, Jade3, Wwc2, Vdr, Shank1, Cldn11, GM3601,
Tomm70a, Maged1, Cenpn, Cyp24a1, B4galt7, Fhl1, Cdkn1b, Fli1, Dock4, Necap2, Pck1, Sftpd, Cct2, Cbx4, Eif2a, Trim8, Cpt1b, Kndc1, B4galt2, Fxr2, Nav3, Tcl1b4, Avil, Elovl7, Pnkp,
Sstr3, Nfu1, 4930524B15Rik, Zp1, Mettl17, Prl8a2, 0610030E20Rik, Ccdc71, Snx15, Kcnk12, LOC101056011, Gm7967, Rdh16, Prob1, 4932432N04Rik, 5830426K05Rik, Tmc1, Atp6v1e1, Chrnb2, Polr2m, St8sia2, Serpinf2, Gripap1, 4930444F02Rik, Msmb,
Trgv3, Creg1, Cd69, Nefm, Nr0b2, Pcsk7, Cd72, Aifm1, Panx3, Scpep1, Phf8, Evc, Eif1ad6, Adam33, Ephb6, Bdkrb2, Sntb1, Hao2, Spin1, Tuba1b, Cdk3, 2500004C02Rik, Cul4a, Msgn1, Rabgef1,
Klb, Tnpo2, Gm4274, Smim7, D2Ertd112e, Prol1, Srsf1, Clec4g, Ahcy, Cd160, Scrn2, Bend6, Th, Kat2a, Lgi4, Dnase1l3, Dnaaf19, Prl3b1, Itch, Flnb, 5330425B07Rik, Asic5, Sult1b1, Eogt, Eif3h,
C80360, Eef1a2, Bcap29, Prkn, Ldoc1, Reep2, Pigq, Isca1, Apoa4, Acot13, B930068K11Rik, Psmc3ip, Eif3c, 4933421D24Rik, Pkm, Bcar3, Pxdc1, Dysf, Kis2, Rps20, Rps6ka6, Psrc1, Btnl10, Pex2, Prdx1,
Gm2381, Jph1, Myot, Ift54, Gimap6, Mzb1, Samd9l, Plekha6, Tra2b, Agfg1, Sipa1, Rangap1, 1700110I01Rik, Tram1, Tjp1, Mroh9, Rpia, Srrt, Akr1c19, AU015791, Cacng2, Chia1, Kdelr2, Slfn8, Armc10,
Mrps18b, Rbpj, Apba3, Lrrc2, Pepf, Myrip, Hoxa2, Prps1l1, Rhcg, Tagap1, Taf7l2, Cct6b, Prps2, Meis2, Exosc4, Dcpp1, Papln, Vkorc1, Gpr101, Zfp282, Efcab14, Sack1f, Stx4a, Vdac2, Cbr2,
Rpl22l1, Rnaset2a, Tfdp2, Tmem183a, Dhx32, Cidea, 4930428F12Rik, Mirt1, Mir99ahg, Tmem68, Sh3bgrl3, AU019157, Glud1, Sst, P3h4, Cap2, A130033P14, Mtmr2, Nphs1, Anapc4, Pard6g, Serpinb6c, Mpp3, Tmem82, D4Ertd199e,
Gpn3, Golm1, 1810064F22Rik, B230219N05Rik, Ccdc163, Zfp994, Clmn, Chrna5, Zfp418, Tcf23, Msl3l2, Aprt, Tctn2, Wnt8b, Prdm2, Slc7a15, AY512915, A830010M09Rik, Atosb, Fau, Pheta1, 4933415A04Rik, Mgrn1, Socs4, Gatad1,
Arf2, Erbb4, Gm10700, Oit3, Npdc1, Atp1a2, Ccrl2, Snx5, Col1a1, Kcnj14, Iqschfp, Xpnpep2, Kcnj10, Nadk, Trmt112, Cxcl3, Kcng1, Fgf13, Picalm, A530030E21Rik, Dimt1, Gamt, Inpp5b, Lsm1, Krtap19-9b,
Ska2, Gm10392, Cpb2, H2-M9, Tm2d3, Inava, Ankef1, Pex11b, Abca12, Cryab, Esrp1, Irx4, 2200002J24Rik, Arrdc2, Ap1ar, LOC100505293, Nifk, Dctn1, Napsa, C330006P03Rik, Arl4a, A330001L22Rik, Ccnd1, Gid4, Keg1,
Slc26a2, Fance, Cuta

Down-regulated or lower (297):
1700008J07Rik, 1700028E10Rik, 1700120B22Rik, 1810009N02Rik, 2510017J16Rik, 2810404M03Rik, Abhd18, 4930423K06Rik, 4930428O21Rik, 4930540E01Rik, 4930556N09Rik, 4930578I06Rik, 5430416B10Rik, 5430434N17Rik, 5530601H04Rik, 5830448L01Rik, 6430501K19Rik, S100a7l2, 9230112J17Rik, A130006I12Rik, A230072C01Rik, A230083N12Rik, A430005L14Rik, A730056A06Rik, AA986695,
Abhd11, Abhd3, Ace, Actl6a, Adamts19, Adgra2, Adgrl3, Adsl, Aldh3a2, Alpk3, Alpl, Alyref2, Ammecr1, Ap3b1, Apbb1, Arhgap36, Arhgdib, Arhgef25, Arhgef40, Arl6ip1, Arnt2, Arpc1a, Asxl3, Atp1b3, Atp6v0e,
AU015536, AW061096, AW556556, BB086117, BC002059, BC065403, Bmp2, Bok, Brd2, Brms1l, Mir9-2hg, C130079B09Rik, C1ql3, C3, C4bp, C76555, Camk1, Cant1, Ccdc73, Ccl9, Cct8, Cdc37, Cdh11, Ces4a, Chchd1,
Chchd2, Chn1, Chrm4, Ciao2a, Cic, Cln3, Clnkos, Clp1, Clstn1, Cnih1, Cog4, Coil, Copb1, Cpne1, Cyba, Cyp26a1, Cyp2e1, Cyp4a14, Cyp4b1, D1Ertd228e, D630004N19Rik, Dazap2, Dcdc2a, Ddit4l, Ddx20,
Ddx41, Dmrt2, Dntt, Drg2, Dus1l, Dvl1, E130107B13Rik, Edem1, Ednrb, Eif3m, Elovl5, Emc4, Esyt2, Exoc3l2, Fahd2a, Fez1, Frem1, Frrs1, Fryl, Gabarapl2, Glrx, Gltp, Gm12863, Gm13238, Gm15122,
Gm15958, GM19558, Zfp469, Gm5547, Gm8801, Gm9706, Gpr155, Gpr34, Gstp1, Gstt2, Gtpbp3, H3c3, Hmces, Hnrnpa0, Hnrnpul2, Hpx, Hsd3b6, Ifi27, Il17rd, Ino80, Irf7, Kcnv2, Klrb1c, Krtap5-3, Ktn1,
Litaf, Lmo7, Lrfn4, Lsm12, Lsm14b, Lxn, Lypd1, Lzts3, Mageh1, Mal, Manea, Map1a, Map2k1, Mbd6, Mcm4, Med31, Mep1a, Mesp2, Mfsd6l, Mid1ip1, Mknk2, Mkrn2, Mlst8, Morc1, Mrpl57,
Ms4a15, Ms4a4c, Msh6, Nabp2, Nae1, Nagk, Nap1l2, Nap1l3, Napa, Nat8f2, Ndufa9, Nol3, Nop53, Nr1h2, Pabpc5, Panx1, Parp2, Pask, Pate4, Pdcl3, Pdf, Pdha1, Pdpk1, Pdyn, Pgbd5,
Pgls, Pitpnm2, Pkp3, Pla2g4c, Plekhm3, Pmel, Pnrc2, Podxl, Polr2a, Popdc3, Ppdpf, Prph, Ptbp2, Rab1b, Rasa3, Rasl11b, Rbm3, Rfx7, Rhbdd2, Rhod, Rhog, Rhox5, Ric8a, Rimbp2, Rmdn3,
Rnase2b, Rnd2, Rnf220, Rnpc3, Rpl23a, Rpl35a, Rpl36a, Rps12, Rras2, Rrp1, Sap30l, Sdf2, Sell, Senp1, Serpinb1a, Shisa7, Shq1, Sik1, Slc18a3, Slc22a8, Slc2a4, Slc2a5, Slc35g3, Slc37a1, Slc9a1,
Smpd2, Smpdl3a, Smpdl3b, Snn, Snx3, Soat2, Spock1, Srgn, Srp54a, Srst, St6gal1, Stk10, Stk31, Strn3, Strn4, Sugct, Svep1, Taco1os, Tal2, Them7, Thsd7b, Tifa, Tm4sf20, Tmem147, Tmem236,
Tmprss5, Tpst2, Trim28, Tsen54, Ube2g1, Ubl3, Uchl3, Ush1c, Usp21, Usp29, Utp15, Utp3, Vmn1r49, Wdr53, Xylb, Yipf7, Zbtb40, Zcchc10, Zdhhc22, Zfp719, Zfp428, Zranb2

Gene list: Brucella suis (strain VTRS1)_mouse_J774.A1 macrophage cells_GDS4432_microbe:162
Study: GDS4432
